Gene set: CRCGN008_HEPG2_24H:D12
Species: Homo sapiens
Database: Harmonizome dataset Carcinogenome Chemical Perturbation Carcinogenicity Signatures
Description: 2-ethyl-2-hexenal 1.24 um perturbation at 24 h in HEPG2 (Carcinogenome)
Set type: small molecule perturbation
Association: gene-small molecule perturbation associations by differential expression of gene following small molecule perturbation
Measurement: gene expression by L1000 assay

Increased expression (74):
C2CD2 RPP38 AMDHD2 ATP11B LYN UBQLN2 SLC27A3 CXCR4 INPP4B SLC75A1 CYCS KLHL9 PEX11A PFKL GPER1 SIRT3 VGLL4 IKBKE HSPA1A STXBP2 SSBP2 OCA2 LPAR2 PWP2 PLSCR3
RRS1 TRIM13 NFATC4 WDTC1 ETV7 MAP7 FOS RENBP EDA2R SMAD9 TMPRSS5 BTNL3 GAST PSG11 BARX2 CLCN2 ENTREP2 LGI2 STAB2 LOC102723996 CNTFR ECEL1 TEX13B SHARPIN UNC119
MELTF HRH2 NUS1 RGS9BP TG POM121L2 TCF7L1 CAV3 SIX3 KCNJ2 HGH1 GRINA TRDMT1 TAC4 RBP3 GRPR ERN1 TRAPPC10 SOCS2 NDOR1 PDE5A PDE6G HOXC8 TMSB4Y

Decreased expression (39):
CCNB2, ADI1, TRIB3, HERPUD1, WASHC4, DNAJB1, GDF15, HSD17B11, VDAC1, FGFR4, SCAND1, TEX10, PKIG, OXA1L, ATP6V1D, SCML1, PCK2, CSRP1, PRPF4, HSPA8, DDX3Y, RTF2, LSM5, PSMC4, AP2S1,
EIF6, PYCR1, DNTT, HSPB8, WWC2, AMOTL2, DCXR, CLTB, FBXL12, CTNNAL1, HSD17B6, HIF1AN, YAP1, RND1
